# CPC016 NEU 24H-strophantine octahydrate-10.0

Organism: Homo sapiens
Source: Enrichr library LINCS L1000 Chem Pert
Set type: genes differentially expressed after treatment with a drug or compound
Resource: https://clue.io/

Up-regulated or higher (109):
ACAP1, ADAMTS8, ADRA1A, AGO2, AKR7A3, AOX1, AP1M2, APEH, AQP1, ARHGAP35, ARID1A, ATG9A, ATN1, ATP2A3, ATP2B2, B3GALT2, BAP1, BBIP1, BCAN, BCL7A, BRAP, CACNA1B, CBX3, CCND3, CD164,
CD44, CDK10, CDKN2A, CDT1, CEP104, CHMP6, CLN5, COQ8A, CREB3L1, CRHR1, CROCC, CTBP2, CTRB2, CTSG, CYP46A1, DAP, DEXI, DKK3, DYRK1B, ECEL1, EDEM3, EGFR, ESR1, FBLN1, FBXW10B,
FBXW12, FOXF1, GABRA4, GABRB2, GAPDH, GAR1, GCFC2, GPATCH8, GPRASP3, GRID2, GYS1, H4C5, HCG4B, HEMK1, HFE, ICAM1, IGSF9B, IL21R, JPT2, KCNJ12, KIF15, LAMB4, LOC220594, MAN2B1, MAPKBP1,
MEIS3P1, MPIG6B, MTMR7, NALF2, NBR1, NCR3, NFE2L2, NFX1, NR0B1, NR0B2, OTOF, PCNX4, PHGDH, PLSCR4, PLXDC1, PLXNA1, PLXNB1, POU5F1P4, QTGAL, RBM15B, RFPL2, RFX1, RPL31, SHTN1, SLC25A14,
SMC1A, SNCA, STX1A, SYK, TBC1D9B, TNPO2, URI1, UTP14A, XRCC4

Down-regulated or lower (117):
ABCC3, ABHD6, ABR, ACO2, ADAR, ADARB1, AGXT, AKR7A2, ALDH9A1, ALDOA, ANKRD13C-DT, APLNR, APRT, ASAH1, ATG4A, ATP5MJ, BBLN, BCAT2, BCLAF1, BDH1, CALD1, CALM1, CALM3, CAST, CCDC25,
CD320, CD7, CDC14B, CDC25B, CDC42, CEP68, CLEC1B, CLEC4A, CLIC4, CLOCK, CLU, COA1, COL1A1, CRISP3, CRK, CRYBB1, CYP1A1, DDR1, DENND4B, DHRS2, DTNA, ECE2, ECPAS, ENPP1, ENSA,
EPHX2, FERMT2, FGA, FIS1, FLJ42627, FOXG1, FZD9, GAPDH, GATA3, GBE1, GCLC, GFPT1, GTF2E2, H2BC12, HLA-DRA, HNRNPD, IDH3A, IER3, IPO7, IPPK, JMJD7, KCND2, KCND3, KCNH6, KCNQ2,
KEAP1, KIAA0319L, KIFBP, KLHL20, KLHL27, LBP, MEAK7, MIA2, NAV2, NCKAP1, NOP14-AS1, NPM1, NPR2, P2RY14, P2RY2, PGRMC1, PLA2G2E, PLS1, PLSCR1, PPFIBP2, PPIA, PRKACA, PSMC6, RAB15, RABEPK,
RETREG2, RPL39L, RSU1, SEC61A2, SIGLEC8, SKP1, SMG7-AS1, SNTB2, SPICE1, STAMBP, TMEM230, WDR83OS, ZSCAN18, ZSCAN2, ZSCAN5A, ZSWIM1, ZWILCH
